Gene set: BRD-A73909368_-666_A375_6.0_h_10.0_um
Species: Homo sapiens
Database: Harmonizome dataset LINCS L1000 CMAP Signatures of Differentially Expressed Genes for Small Molecules
Set type: small molecule perturbation
Association: gene-small molecule associations by differential expression of gene following small molecule perturbation
Measurement: gene expression by L1000 assay

Increased expression (90):
1060P11.3, ACKR3, ADH5, ALDH5A1, ANXA4, AQP1, BBLN, BLNK, BLVRB, BSG, CD200, CD47, CDH1, CEP70, CETN2, CFB, CHI3L1, CKB, CLDN3, CLIC5, COL1A2, COL4A5, COL6A1, COLEC12, CPA3,
CPM, CRABP2, CTSZ, CYP4B1, DHRS3, EFHD1, EXPH5, FOLR1, GAGE3, GAS6, GPM6A, HGF, HLA-DQA1, HS2ST1, IFI6, IFIT1, IFITM1, IFITM2, IFITM3, IFT57, IGFBP2, IGL, IL1R1, ISG15, ISYNA1,
ITM2C, KCNJ2, KRT19, KRT8, LRRC15, MAN1A1, MAOA, MT1F, MXRA5, NLRP2, PCK1, PCP4, PDGFRA, PLVAP, PTGS1, PTPRO, RASGRP1, RGCC, RUBCNL, SCNN1A, SDC2, SELENBP1, SELENOP, SEMA3C, SFTPB,
SLC12A7, SPINT1, ST6GAL1, STC1, SULF1, THBS2, TMEM158, TMSB15A, TNNC1, TSPAN7, TTC39A, VTCN1, YWHAZ, ZNF331, ZSCAN18

Decreased expression (183):
ABCF3, ABL1, ACBD3, ADNP, ADO, ADRB2, AKAP12, AKR1C3, ANK2, ARF6, ARHGEF2, ARID4B, ATP1B1, AURKA, BAG3, BAG5, BAMBI, BASP1, BRPF1, CBR3, CCDC85B, CCNA2, CCNF, CDC25A, CDC6,
CDCA4, CDK7, CDR2, CEBPB, CHD1, CHERP, CHSY1, CRK, CRY1, CXCL1, DBF4, DCLK1, DDIT4, DDX28, DDX39A, DIPK1A, DKK1, DNAJA1, DNAJB1, DUSP14, DUSP4, DUSP6, DUSP7, DYRK1A, EED,
EGLN1, EIF4B, ELK3, ENO2, ETV5, EXOSC4, FABP5, FABP7, FAM216A, FASTKD5, FEM1B, FOSL1, FOXJ3, FOXO3, GEMIN4, GRWD1, HEXIM1, HMOX1, HOMER1, HSPA1A, HSPA2, HSPA8, HSPH1, IER2, IER3,
IER5, IGFBP4, INTS6, IRS2, ISG20L2, JMJD6, KANK1, KAT6A, KDM2A, KEAP1, KLF4, KLHL21, KRT10, KRT14, KRT17, KRT6B, KRT7, MAFF, MAPK6, MARCKS, MCL1, MRM3, MSH6, MTCL1, MTF2,
NET1, NFIB, NIBAN1, NOAZFP, NOP56, NOTCH2NLA, NRIP1, NRN1, NUP62, NUP98, NXT1, OGFRL1, PARP2, PATZ1, PELO, PHLDA1, PLK1, PLK2, POLR1D, POP7, PPIF, PTX3, RAD9A, RBM15, RCHY1,
RGS2, RIN2, RIOX1, RIT1, RNMT, RPL27A, RPL36AL, RPP25, RPP38, RPS11, RRP8, RRS1, S100A2, S100P, SACS, SAP30, SCAF8, SECISBP2L, SERPINB3, SERPINB5, SERTAD2, SFRP1, SNRPE, SOX9, SPATA2,
SPOCK1, SPRY2, SPTBN1, SRSF11, SUV39H1, TASOR2, TBC1D4, TBPL1, TCN1, TENT5A, TGFBR2, THBS1, TIMM9, TIPARP, TJP2, TLE1, TLE3, TNC, TNPO1, TP53BP2, TSC22D2, TSPYL5, UAP1, USP1, UTP3,
WAC, WDR82, WEE1, WIPF2, YTHDF1, YWHAE, ZCCHC8, ZMIZ1
